GSE202434,GSE202438 15 V 11 TALAZOPARIB HUMAN
Homo sapiens, Enrichr library RummaGEO DrugPerturbations 2025

Study: GSE202434, GSE202438
Set type: genes differentially expressed after treatment with a drug or compound
Resource: https://rummageo.com/

Up-regulated or higher (876):
AAK1, ABHD4, ABRACL, ACSL1, ADAM15, ADCK2, ADCY7, ADD3, ADGRF1, ADGRG1, ADIRF, ADM2, ADNP, AFTPH, AGBL5, AGO2, AGPAT3, AHR, AIF1L, AJUBA, ALCAM, ALDH5A1, ALS2CL, AMIGO2, AMOTL1,
AMOTL2, AMTN, AMZ1, ANK3, ANKH, ANKRD12, ANKRD18B, ANKRD65, ANO1, ANOS1, AP1B1, AP1M2, AP2A1, APOBEC3B, APOBEC3C, APOL6, ARAP2, ARFGEF3, ARHGAP1, ARHGAP32, ARHGAP42, ARHGAP5, ARHGDIA, ARHGDIB, ARHGEF26,
ARRDC4, ASAH1, ASPM, ATF6, ATG14, ATP13A2, ATP1A4, ATP9A, ATRAID, ATXN10, AURKB, B4GALNT3, B4GALT1, BABAM2, BACE2, BAG4, BAHD1, BAIAP3, BBOX1, BBS9, BCL11B, BDH2, BEND7, BIVM, BLCAP,
BLVRB, BMF, BMP8B, BNC1, BOD1L1, BPGM, BPTF, BRIP1, BROX, BRWD1, BTBD6, BTBD7, BTG1, BTG2, BTN3A2, BTN3A3, C19orf12, C1orf21, C1RL, CABLES2, CACUL1, CALD1, CAMSAP2, CARM1, CARMIL1,
CAV1, CBFA2T2, CBR1, CBX2, CBX6, CCDC97, CCNB1IP1, CCNG2, CCNI, CCNK, CCNYL1, CD22, CD24, CD55, CD9, CDA, CDC42EP3, CDH13, CDH15, CDH18, CDIN1, CDK14, CDT1, CEP112, CEP170B,
CFAP251, CFDP1, CHERP, CHML, CHMP4B, CHRAC1, CLCA4, CLDN1, CLDN7, CLIC5, CLIP4, CLN8, CLSTN1, CLSTN3, CLUH, CMIP, CNOT12, CNTN5, COBLL1, COPA, COPB1, CORO2A, COX7B2, CPA4, CPAMD8,
CPPED1, CRBN, CREB3L2, CREB3L4, CRIPT, CRISP3, CRNKL1, CSTA, CSTB, CT45A10, CT83, CTAG2, CTCF, CTDNEP1, CTDSPL, CTNNB1, CTNNBL1, CTPS2, CTSV, CTTNBP2NL, CUX1, CXADR, CXCL16, CYBRD1, CYP2S1,
CYP39A1, CYRIA, CYTH3, CYYR1, DAAM1, DAB2, DBT, DCAF11, DDX53, DDX6, DEDD, DENND11, DENND2C, DGCR2, DGKA, DGLUCY, DHRS1, DHRS7, DIO2, DIP2C, DIPK1B, DMKN, DNAAF5, DNAJB1, DOCK5,
DOCK6, DPEP2, DPRX, DR1, DSC3, DSG2, DTD1, DTX2, DTX4, DUSP10, DUSP11, DUSP7, DYRK2, E2F2, EDIL3, EFEMP1, EFNA5, EFNB1, EFNB2, EHD2, EHF, EHHADH, EIF2AK1, EIF2AK2, EIF2AK4,
EIF3H, EIF3L, ELF2, ELFN2, ELOF1, EMP1, ENPEP, EPAS1, EPB41L1, EPC2, EPCAM, EPHA4, EPHB2, EPN3, ERBB3, ERC2, ERLIN2, ERP27, ERP44, ESRP1, EXOC3, EXOC6B, EXT1, EXT2, EXTL3,
EYA3, F11R, FAM107B, FAM114A1, FAM120A, FAM171A1, FAM3C, FARS2, FBLIM1, FBXO11, FBXO32, FCHSD2, FDFT1, FGD4, FGFBP1, FGFR2, FGFR3, FLRT2, FNBP1L, FNTA, FOSL2, FOXJ2, FOXK1, FOXO1, FOXP1,
FRMD4A, FRMD4B, FRMD6, FSTL1, FUT8, FXYD5, FYCO1, FZD5, FZR1, GABARAP, GABRA3, GALM, GAN, GANC, GAREM1, GATAD2A, GBP2, GCNT1, GDA, GFOD1, GFUS, GGCX, GJA1, GJB4, GJB6,
GLB1, GLTP, GLUL, GLYAT, GMDS, GNAQ, GOLGA2, GPC1, GPN1, GPNMB, GPR108, GPRC5B, GRB7, GREB1L, GSK3B, GSTP1, H1-2, H2AC6, H2BC12, H2BC9, H3-3B, H4C15, HACD4, HADHB, HBP1,
HCAR1, HDGF, HECA, HERPUD1, HGSNAT, HIBADH, HIPK3, HLA-DMA, HNRNPA3, HNRNPD, HOOK3, HOXA10, HOXA13, HOXD13, HRNR, HSP90B1, HSPA5, HTRA2, ICOSLG, IFNAR1, IFT172, IFT70A, IGF2BP3, IGFBP4, IGSF3,
IGSF8, IGSF9, IL18, IL1RN, IL20RA, ILRUN, INAFM2, INAVA, INHBA, INKA2, IRF6, ITGA6, ITGB8, ITPK1, JAGN1, JARID2, JDP2, JMY, JPT2, KAT6A, KATNB1, KCNK9, KDELR1, KDELR2, KDF1,
KDM1A, KDM5A, KDSR, KHK, KHSRP, KIAA0040, KIAA0930, KIAA1217, KIAA1671, KIF13A, KIT, KLC1, KLF3, KLF5, KLHDC2, KLHL13, KLHL24, KLK8, KMT2E, KREMEN1, KRT1, KRT15, KRT6B, LAMA4, LAMP1,
LARP4B, LASP1, LDAF1, LGALS3BP, LGALS9C, LIMCH1, LITAF, LLGL1, LMBRD1, LMO4, LMO7, LOC102724023, LOC102724428, LONP1, LPP, LPXN, LRATD2, LRCH1, LRRC8E, LTBR, LYPD6B, MAB21L1, MAGEA12, MAGEA3, MAGEA4,
MAML2, MAP2K6, MAP3K4, MAP7, MAPK13, MAPK14, MAPK8IP1, MAPKAPK3, MAPRE3, MAST3, MCC, MCL1, MDFIC, MED30, MEGF9, MEIS2, MEST, METTL14, MFAP1, MFAP2, MFHAS1, MFSD6, MIA3, MISP, MLF2,
MLLT1, MLLT3, MMAB, MMUT, MOB3A, MOB3B, MPND, MPRIP, MPZL2, MT1X, MTMR3, MTPAP, MTSS1, MTURN, MTUS1, MX1, MYH8, MYO10, MYO1B, MYO1D, MYORG, N4BP1, NAALADL2, NAT10, NBPF4,
NBR1, NCOA3, NCOA6, NCOR1, NDFIP2, NEDD9, NHLRC1, NHSL3, NIBAN1, NIPAL1, NIPAL2, NIPBL, NLGN4X, NOTCH2NLB, NOVA1, NPC2, NR1D2, NRBP1, NRIP1, NSD3, NSMF, NTN4, NUMBL, NUP62, OAF,
OLFM2, OLR1, OPTN, OR8G5, OSBPL3, OSTC, OSTF1, OTUD7B, OTULIN, OXA1L, P2RY2, PABPC1, PABPC4L, PACSIN3, PALLD, PAN3, PAPSS2, PATJ, PAWR, PBX1, PCBP1, PCDH1, PCDHA12, PCGF2, PCIF1,
PCNX2, PCNX3, PCYOX1, PDCD1LG2, PDCD4, PDE4DIP, PDGFA, PDGFC, PDGFD, PDIA3, PDIA6, PDK3, PDPN, PDS5B, PDZD2, PELI3, PELP1, PER2, PER3, PEX13, PFKFB3, PGRMC2, PHB2, PHGDH, PHKB,
PHLDB2, PIGU, PIK3C3, PJA2, PKP1, PKP2, PLAAT3, PLAG1, PLAGL2, PLCD1, PLEKHA2, PLEKHA3, PLEKHF2, PLEKHM1, PLPBP, PLXNA2, PMEPA1, PMP22, PNKD, POLR1D, PORCN, POTEF, PPARA, PPDPF, PPP1R11,
PPP2R1A, PPP2R3A, PPP3CA, PPP4R3A, PPP4R3B, PRCC, PRCP, PRDX2, PRICKLE1, PRKAB2, PRKCA, PRKCD, PRKCSH, PROSER1, PROSER2, PRPF38B, PRRC1, PRRG4, PRSS16, PSD4, PSME1, PTCH1, PTGES, PTGFRN, PTH2R,
PTHLH, PTK2, PTK2B, PTPN14, PTPRG, PTPRK, PURA, PXDC1, PXDN, PYGL, RAB10, RAB11FIP1, RAB12, RAB25, RAI14, RALB, RALGPS2, RAP2B, RAPGEF5, RASAL2, RASSF3, RAVER1, RBL2, RBM15, RBM23,
RBM47, RBMS2, RC3H1, REEP4, REL, RELA, REPS2, RETREG1, RHOBTB3, RHOD, RICTOR, RIN2, RIN3, RNASE1, RNASET2, RNF139, RNF144B, RNF149, RNF167, RNF168, RNF169, RPL14, RPL15, RPL3, RPL31,
RPL5, RPRD2, RPS5, RPS6, RPS6KA2, RPSA, RPUSD3, RRAGA, RRAS2, RREB1, RRP7A, RTF1, RTL10, RUNX1, S100A11, S100A2, S100A9, S1PR2, SACK1B, SALL3, SALL4, SAMD12, SAMD9, SAMD9L, SASH1,
SAV1, SCARA3, SCD5, SCPEP1, SEC24B, SEC24D, SEC31A, SEL1L, SELENON, SELENOP, SEMA3D, SEPHS1, SEPTIN8, SERINC2, SERINC5, SERP1, SERPINB7, SERPINB8, SERTAD4, SESTD1, SETD2, SETD5, SETX, SFXN3, SH3BP1,
SH3BP5, SH3PXD2A, SH3RF1, SHKBP1, SHROOM3, SIK2, SIM1, SIPA1L1, SIRT6, SLAIN2, SLC15A2, SLC1A5, SLC20A2, SLC25A39, SLC2A1, SLC37A1, SLC37A2, SLC38A1, SLC3A2, SLC40A1, SLC44A2, SLC7A1, SLC7A2, SLC7A5, SLFN5,
SLIT2, SLITRK6, SLPI, SMAGP, SMARCA4, SMARCD2, SMOX, SMURF2, SNAI2, SNCA, SNX17, SNX29, SORD, SORT1, SOS1, SP100, SPAST, SPATC1L, SPCS2, SPMIP5, SPRR1B, SPRR3, SPRYD3, SPTBN2, SRGAP2B,
SSH2, ST6GAL1, STARD10, STARD13, STK24, STON1, STRN, STX6, SUMF1, SVOPL, SYK, SYNGR2, SYT7, TACC1, TAF3, TALDO1, TARS2, TBC1D16, TBC1D2, TBL3, TDRP, TEAD3, TEF, TENT5A, TES,
TET1, TET2, TET3, TFAP2A, TFAP4, TGFB1, THRB, TIAM1, TIGD2, TIMP2, TIMP4, TINAGL1, TLR6, TM9SF1, TMCC3, TMEM125, TMEM184A, TMEM214, TMEM37, TMEM59, TMEM71, TMEM98, TMPRSS11E, TNFAIP8, TNFRSF1A,
TNFRSF21, TNFSF10, TNK1, TOMM34, TOP1MT, TOP2B, TP73, TPM4, TRAF6, TRIB1, TRIM16, TRIM2, TRIM28, TRIM44, TSC22D1, TSC22D2, TSKU, TSNARE1, TSPAN2, TSPAN6, TTC3, TTC38, TTC7A, TTLL12, TUBB2A,
TUBGCP3, TUSC3, TXNIP, TYRO3, UBE2I, UBL3, UBTD2, UGT1A6, UNC13D, UPK1B, UPK3BL1, USP25, USP42, USP43, USP6NL, VGLL1, VILL, VIT, VPS13D, VPS4B, VTCN1, WDR83OS, WIPF2, WWP2, XG,
XPO7, XPR1, YIPF3, YIPF4, ZC3H13, ZC3H3, ZFP36L1, ZMYND11, ZNF185, ZNF274, ZNF280B, ZNF324, ZNF324B, ZNF385A, ZNF488, ZNF496, ZNF512, ZNF516, ZNF584, ZNF606, ZNF618, ZNF652, ZNF704, ZNF804A, ZNF827,
ZNF91

Down-regulated or lower (509):
YIPF6, SECISBP2L, MYL10, RUMY2, SF3B6, SENP1, ADGRG6, MRAP2, RASSF8, VEGFA, MTX3, ZSCAN30, TIMM50, TRIM21, SUMO1, PPP1R1B, HOXB7, NBPF8, EGFLAM, MEA1, ZNF90, RPL7L1, KIAA0232, DCTN5, PDCD2,
CEP57L1, INTS6L, PRG2, WTAP, PCBD1, HSD17B10, HAPLN3, POLE4, RNF207, RHEB, MTRFR, MRPS15, HMG20A, ZNF331, AGAP4, MORF4L1, REEP3, ATP5MF, SH3BGRL, GSTO1, GBA2, FIGNL1, CNIH3, PDZD11, CEP152,
SAP30, S100A4, ANXA2, TAF12, CD70, BTBD1, MRPL23, POLR2L, DPY19L2, LRRC36, GSTO2, LUC7L3, DTD1, UACA, GALNT1, PDE5A, STARD3NL, PHLDA2, STX2, EVA1B, OGT, AGR2, MAPK6, RASL11A, ZNF593,
AKIRIN1, ZNF239, GSTM3, MPHOSPH9, SERPINB1, POC5, FHL2, MYL12A, IRAK4, ZNF267, S100A6, STAG3, FANCI, HJURP, GEN1, TPM2, PRR13, TGDS, TBCEL, NGEF, ZC3HC1, EEF1AKMT2, CEP70, MPPE1, DNAJA1,
RGS17, GNE, F8, COPS5, GPIHBP1, NIPSNAP2, POLR3G, USP45, MTERF3, CABYR, NGRN, FBXO22, DMTF1, SAXO6, EID2B, CDV3, TTLL7, FAM50A, RBFA, FBXO17, MED29, CIAO2A, FERMT2, UPP1, CLCNKA,
RBM39, GALNT15, ADA, PDRG1, DKK1, TIMM17A, CCDC14, IAH1, RORA, VMP1, MACF1, PHLDA1, HOXB5, TBCA, STOML2, DENND5B, TAF9, C1orf52, CYB5A, ANAPC16, ARSJ, SDC2, PSTK, HMMR, DBI,
STN1, SNRNP25, ZNF891, MAPK11, PRKAG2, EIF3K, SNX3, RAB11A, MYEF2, TFF3, PSMD8, MRPL41, GSPT2, PLCE1, METAP2, MICB, YEATS4, CCDC82, STAC, ZNF347, NAA10, ZFYVE16, MYPN, ARL3, DNAJC8,
TSPAN15, SSR4, FANK1, CCNJ, ZNF32, IBTK, SCAF1, NT5DC2, AK2, ZBTB18, SOCS6, RAB6B, DGKE, IFT57, GULP1, TBCB, ZNF260, ZNF429, TIMM23, FOXRED1, FYRD1, TXNDC12, LGALS1, TM4SF1, ZNF546,
PTPDC1, RPF2, NME2, EML1, VMA21, CACNG8, DLL3, SNUPN, TLCD5, MALL, CEP83, SKIC8, CUBN, AAGAB, CCNL2, CEP55, CRAT, MOSPD1, ICE2, RNF181, OOEP, SUGP2, FGFR1, ECD, GALNT11,
RWDD4, CSGALNACT2, CCDC88A, PNPLA8, FGFR1OP2, NCAPG2, SOAT2, TSLIG1, PROCR, IDH3B, SYT9, TRNAU1AP, ZFAND6, ALS2, THOC2, ZNF607, UQCC1, CCNL1, EZH2, ZNF780B, ERAP2, MSRB3, PPIA, PLAU, TCTA,
FBL, KNTC1, CHN1, PARPBP, TMEM123, PDE6D, DYNLT1, NRSN2, TMPRSS2, MRPL17, ZNF10, ZDHHC4, PARP6, TMEM219, SPATA6, PLEKHH2, SNF8, CENPK, ENTR1, COA4, PDE10A, NFKBIE, TXNL4A, AGAP6, SDHB,
PDHB, ZFP30, NAP1L4, MYL6, MORF4L2, NDUFA12, RAP1B, SIRAL1, ABCG2, PKN3, MRPL37, MTFR1, MRPS34, OSTM1, TEX264, WDR12, UQCRH, NDUFAF2, CFAP161, ZFP82, GSTT2B, NR2C1, NACA, PRRT1B, KCTD7,
PTMA, BBIP1, RRP36, POPDC3, PON2, MRPL58, ZPR1, ATP5ME, POLR1E, ATAD3B, PSPH, CARHSP1, COX8A, BCL7B, TUBE1, CUX2, SMC6, SPDL1, EEF1B2, CIB2, EPB41L2, USP12, SRSF6, UQCC5, RPS17,
COX6B1, RAB31, ATP5MC3, CARD18, VPS35L, MRPS23, PTTG1, CCNG1, NOP56, COMMD4, ODF2L, CYB5B, RPSA2, ZNF146, HECW2, RNF103-CHMP3, PHAX, BMERB1, PHETA2, SNX14, TRIM6-TRIM34, ARL4C, PHB1, DPY19L1, HOXB9,
CHPT1, TIMM10, SERINC1, SLFN13, GSTK1, FBXO27, ZBED5, FAM199X, EPDR1, NDUFA1, PNISR, ERRFI1, SLBP, DNAH14, SLTM, HAX1, EID2, ERCC8, MRPS17, SIRT3, THEM4, PRDX3, STX3, RNF14, ZNF485,
ZNF665, POLR2G, FAM162A, KCNQ2, KHDC4, ZNF511, CREBZF, CTR9, LIF, PSMC4, MESD, DTX3, SERF1B, DBF4, NME4, UPF3B, PPM1L, OGFRL1, RHOF, EIF6, RLIG1, CTBS, RPS19BP1, EMP3, MTFR1L,
TMEM26, DEPP1, COLEC11, CAPRIN2, MICU2, IGF2BP1, ATOX1, SOCS2, PSMD13, ENPP1, C1orf216, CDK19, PNMA2, REXO2, LGALS8, TSPAN4, NECAB1, LRRC28, COX7A2, DENND5A, SPRY1, CENPO, GRHPR, MAP3K7, LYST,
ZNF780A, ZBTB10, ACOT12, ACOX2, PTP4A2, DNAJB6, GOLGA8B, VAMP8, HUS1, HOXB3, SLC25A4, TRPS1, ANTXR2, SNRPA1, HOXB6, IMPA1, CCZ1B, VAMP5, COL26A1, ANP32A, FBXO6, CD40, HPS3, NBPF10, FUNDC1,
CPAP, EFR3B, ABCC4, UQCRFS1, ZNF354A, RHOU, ZNF117, RNF145, COPRS, WDR45B, ZNF195, ASXL3, BUD31, RAB39A, UGGT2, EOLA2, ASCC1, SLC25A37, ZNF527, RPL39L, MRPS5, GNPDA2, AGAP9, TARS3, CYB5R2,
DRAP1, ZNF365, PRELID1, ARPC3, CLTA, SLC29A1, POMGNT1, IL13RA1, PCDHB11, RBBP8, GDNF, GRPEL1, CYSTM1, GOLGA8A, FKBP1A, ULK3, CENPW, FASTKD1, MAT2A, SLC50A1, MYBL1, ELOVL2, RAP2C, SMIM14, GNL2,
IKBIP, CLDN10, TFPI, PRPS1L1, ATP5MC1, RBM3, BSCL2, AK6, CHCHD2
